Gene set: GSE154197_1_v_2_ints13_human
Species: Homo sapiens
Database: Harmonizome dataset RummaGEO Gene Perturbation Signatures
Description: rpe control replicate cell line arpe 19 sirna target non targeting retinal pigment epithial vs rpe ints13 utr targeting knockdown replicate cell line arpe 19 sirna target retinal pigment epithial (RummaGEO, )
Study: GSE154197
Link: https://rummageo.com/term-search?q=GSE154197
Set type: gene perturbation
Association: gene-gene perturbation associations by differential expression of genes across RNA-seq samples from NCBI GEO
Measurement: gene expression by RNA-seq

Increased expression (674):
WDR44, MAB21L3, PCYT1B, KDELR3, KRCC1, RALGPS2, SAT2, AIG1, NDUFB5, MPHOSPH8, IQCJ-SCHIP1, MEX3A, ZCCHC9, METTL9, TMEM43, ZNF326, TMED2, GOLGA2, HBS1L, SERPINB2, ENAH, COL4A4, DBNDD2, ROCK1, RPL36A,
VGLL3, CITED2, GARS1, CD9, THOC2, CATSPER2, SP100, SERINC3, OSER1, P3H2, C11orf52, BPTF, COX6B1, TGFA, KAT2B, TRIM13, DENND5A, MAP2K1, SNX32, TRIM66, SYF2, SEMA3D, RSPH3, TMEM39A, MAPKAPK5,
LAMA4, SLC16A4, CRYAB, RNF7, ANKRD11, HNRNPUL2, GADD45GIP1, DMD, ZNF621, GPALPP1, GPRC5B, IFT54, RCC1, TCEAL4, POSTN, FEM1B, DSCAM, PPIG, LSM1, SLC20A2, EFNB2, BBOF1, OSBPL9, RBM34, ZC3H13,
SLC30A9, SH2D4A, POLR1F, CCDC28A, TFG, LAMB1, TTF1, SEC62, ZCRB1, ANXA9, ACOT13, KIF13A, CDH2, UFM1, TNNT1, LHFPL6, CARMIL1, NBPF14, LRRFIP2, ANKRD12, DRC11, PPP1R9A, DYNC2I1, EIF3E, DUSP4,
BDNF, RCN1, UBE2Z, BOD1L1, UBE2Q2, WBP1, RAB33B, SERHL2, CEP20, IMPG2, OSBPL1A, ASPH, FAU, HYPK, IER3, KCTD8, SLC25A34, OTUD7B, TANC1, TUBA4A, CFDP1, TAGLN, CNTN1, GCLC, SH3BGRL,
NFE2L2, UBXN2B, CD46, DCAF17, CBX1, TRIM56, SMIM29, LZTFL1, BDP1, APOM, METAP2, ARF4, CASP8, C1orf198, NME4, NARS1, MMP24, BOD1, MAPK10, PRAMEF9, NOPCHAP1, AP3M2, COX20, COMMD6, UACA,
PPID, INSL6, CCAR1, LOX, PLD5, POLH, SSB, BCAS2, HINT3, OXTR, CALD1, RNF20, SRP9, ZNF580, CALHM5, COMMD2, RGS4, TNRC6A, LAMC1, FAM177A1, PIGC, ARPC5, LUC7L3, PRKRIP1, ARHGAP29,
B4GALT4, H1-2, ID4, CFAP36, SNAPC1, ARL4A, MAP1LC3B, NPAP1, UPF3B, ACTN4, CNKSR3, CELF4, DAZAP2, TPM1, IRF3, AKAP9, EPB41L2, NR2F2, H2AC6, BAZ2B, SDC4, TMEM144, TM4SF1, ACKR3, MBNL1,
SMIM15, DEK, IGFBP3, SEL1L3, CREB5, IL18, PDE1C, ADAM9, ELOC, GALNT12, GJA1, SKP1, HSPB1, NT5C3A, GCLM, SYT1, RIDA, ENDOV, TANK, VEZT, TMEM17, OSBPL3, CMBL, GRAMD2B, ZMPSTE24,
CCDC90B, UPF3A, SYT17, DAAM1, NSA2, TXNIP, SERINC1, ERRFI1, MRNIP, VAMP3, SLC16A12, ANK3, NEDD9, TGFBR1, DRAM2, RPL6, SARAF, RALA, EBNA1BP2, TXNDC11, SLCO1A2, BCO2, LEPROTL1, SEZ6L2, TERF2IP,
ECH1, NKAP, FGF23, FAM9A, RIPOR3, NPPB, ANP32E, TMEM245, RRM2B, PMAIP1, DNAJB2, MYOZ2, CRIM1, OSTC, ERICH1, TSPYL4, SGK1, TMX3, TFAP2A, BIN3, SLC4A4, TMX1, RPL35A, ALDH1B1, RABGGTB,
RTL8C, CCDC112, ANKRD1, DIO2, ARID5B, FAXDC2, SLC25A46, EHBP1, HSD17B10, PRDM4, CETN2, PPDPF, BLOC1S6, GATAD1, CYP1B1, PRPF40A, FKBP9, ZNF503, NKAPD1, FSTL1, PDLIM5, TPM4, PLBD2, MROH6, RRAS2,
STX11, MYL9, DCP1A, PRKD2, SLC2A11, KCNK6, TAF1D, MSRB3, L1TD1, NIPSNAP1, ORMDL3, HP1BP3, SRD5A1, MT1F, SNRNP27, PAIP2, NSRP1, PRR16, SCN9A, DAB2, MAP3K7, KIAA1191, TMEM45A, GGNBP2, LXN,
SHMT2, KLHL20, TMEM237, KDELR2, WWC2, SEC22B, GABRB2, SSPN, IFTAP, SPMIP1, TRIM8, CAV1, MARCHF5, TMEM263, RHOJ, TCAIM, LIMA1, NEK4, TMEM47, TIMP3, GASK1A, PHF3, ZNF106, QPRT, EIF5B,
NUDCD2, RETREG1, TMED5, NOAZFP, GNAI1, ST6GAL1, EID1, TNNI3, VGLL4, RNF214, RNASE1, SMIM44, OGA, MAT2B, PNRC1, AKAP7, ZZZ3, DNAL1, KRTAP2-3, TTC8, TM2D1, PDHX, RB1CC1, RARB, C11orf58,
NTNG2, ARPP19, ZNF195, PLOD2, LRRC1, OPN3, SUPT7L, MRPL44, OFD1, SLC25A24, ACTG1, MRPL16, HMGN3, C12orf75, ZC3H15, FBXL12, TCEANC, SPAG16, CDKN2B, FASTK, BMP4, F2RL2, ARL6IP5, LRRK1, UPF2,
NQO1, POLR2J, RNF11, PHTF2, PDLIM1, DCAF6, COX4I1, RPL36AL, YIPF5, LRRIQ1, SDC2, DDIT4L, ANXA3, RNF141, AOPEP, AAK1, TCTN1, ARID4A, KIAA0408, MAP3K21, PRRX1, TMEM134, CCDC30, AMER3, NABP1,
NDST1, MAP3K7CL, EHHADH, ZACN, OGFRL1, ZFC3H1, ORMDL1, AFTPH, LMAN1, H1-0, GLRB, MAF, TBCE, TCEAL6, SERPINE1, KAT6B, TDG, ATG12, VKORC1L1, RBM43, TRIM22, ILDR1, SOX4, EXOC1, BAG3,
RAB3D, ADAMTS5, MINPP1, PARD3B, BTG1, SYTL2, FYB2, CCN2, SLC24A1, PTGIS, BUB3, RPS20, AIRIM, KMT2C, GFPT1, TNFAIP8L2-SCNM1, RP9, CDK11A, PPFIBP1, FBXW11, RNF144B, SCFD1, KRT33B, MRPL37, TMEM178A,
JUND, CFAP96, TMOD4, CHMP2B, RIMS1, DSC3, OR2T12, SEC61B, RTN3, XIRP1, NBEAL1, GTF2H5, ZCCHC7, SWAP70, FILIP1L, CFAP53, KIAA1958, RSL1D1, FAM174A, HMGN5, TBL1X, PLS3, RAB9A, RHOBTB1, LRRC63,
GNG12, ITSN1, SOX9, PNMA8A, INHBA, SRPK2, EMC3, PRDM8, SPECC1, GRB7, AKNAD1, MTIF2, ZNF140, ITPRID1, SPTY2D1, GADD45B, HEXIM2, CDR2L, UBL3, DNALI1, MYADM, GKN1, LRRC46, AZIN1, CYB5D1,
CHRFAM7A, PIERCE1, MRPL53, MYL12B, LRRFIP1, CDK7, EFEMP1, SERPINB7, ADAMTSL5, ARID4B, TMEM135, FKBP14, ALDH1A3, RPRD2, ATP5PF, ARHGAP9, DNAJB4, RNF167, SLC35B3, COPA, DMTN, GAPDHS, DNAI7, LIX1L, MGLL,
HSPA1A, PCLO, LUZP1, DNAJC22, CENPT, ARMCX3, MTDH, MST1R, PALMD, GLIPR1, PRSS12, ABCD4, BEX3, ARPC3, EPS15, ANKRD10, PPCS, ACCS, ZNF830, DHRS7, POLR3GL, NRXN3, TMCO1, CYP1A1, APOBEC3H,
PTGR1, ELOA, PDGFC, IFT57, REXO2, SOCS4, COA6, ATRX, SMIM14, CFAP73, BECN1, PGRMC2, ERLEC1, NOL7, PSPH, GADD45A, ACTR3, FAM81B, CCDC80, TCAF1, PADI4, CEPT1, EPDR1, FAM107B, PBDC1,
OXSR1, MFAP1, DPEP2, TTC14, IGFBP7, MUC6, ATP1B1, RPL15, PIGV, RND3, TLCD2, RPAIN, DECR1, SPOCD1, ERCC5, BCLAF1, SOCS2, LMOD1, HACD2, FTO, NOB1, TMED3, DAD1, ITGB8, CFAP91,
AIMP1, BKGD, SNRPB2, OAZ2, TOX, IGSF23, SNRPD2, COL12A1, PNISR, CXADR, EMP1, OGDHL, RPL34, FHIP2A, PPP1R12B, ST13, FGF7, PHF14, BET1L, HNRNPDL, EIF3A, CDK11B, SRSF8, TCEAL9, TRADD,
CIRSR, PAPSS2, ALCAM, POLR1D, VSIR, TMSB4X, FTH1, FGF1, GPR176, IKBIP, YTHDC1, HMOX1, GALC, LRP12, ADAMTS18, SAV1, LMO4, FN1, UTP3, TALDO1, ZNF281, KLF6, PDE5A, FKBP11

Decreased expression (1160):
AARS1, AATF, ABCA3, ABCC1, ABHD12, ABHD14B, ABR, ABTB3, ACADVL, ACBD6, ACLY, ACO1, ACP2, ACSL4, ACTL6A, ACTR1A, ADAM12, ADAM15, ADAM17, ADAM19, ADAMTS9, ADAR, ADCK1, ADD1, ADGRG1,
ADSL, ADTRP, AFG3L2, AGAP1, AGO2, AGRN, AHNAK, AHNAK2, AHRR, AIFM1, AK3, AKIRIN1, AKR1B10, AKT1S1, AMDHD2, AMMECR1, AMOT, AMOTL2, AMTN, ANAPC16, ANGPTL2, ANKH, ANKRD13B, ANKRD16, ANKRD52,
ANO6, ANXA11, ANXA2, ANXA5, ANXA6, AP2A1, AP2B1, AP2M1, AP3D1, AP5B1, APLN, APLP1, APLP2, APMAP, APOL2, ARAP3, ARF1, ARF3, ARHGAP21, ARHGAP22, ARHGAP6, ARHGDIA, ARHGEF10, ARHGEF40, ARIH2,
ARL6IP1, ARMCX5-GPRASP2, ARRB1, ARSI, ASAP2, ASB9, ASF1A, ASH1L, ATF6B, ATG2A, ATP13A3, ATP1A2, ATP1A4, ATP2A2, ATP5F1A, ATP5F1B, ATP6V0A1, ATP6V1B2, ATP6V1F, ATP8B1, ATXN7L3B, AXL, B2M, B3GNT3, B4GALT5,
BAAT, BACE1, BAG1, BCAP31, BCAR1, BCAT1, BCL2L1, BCL9L, BCR, BEX2, BLMH, BLTP2, BLVRA, BMP1, BRIP1, BSG, C1D, C1orf115, C3, CADM3, CADM4, CAMK2B, CANX, CAPN2, CAPNS1,
CAPRIN1, CARD10, CARD16, CASC3, CASTOR2, CBFB, CCDC127, CCDC51, CCN3, CCNA2, CCNB1, CCND1, CCNH, CCT3, CCT6A, CCT7, CD151, CD163L1, CD320, CD59, CD63, CD68, CD82, CD99L2, CDC25B,
CDC42EP1, CDC45, CDH4, CDIPT, CDKN1C, CDPF1, CDV3, CEBPD, CELSR1, CENPB, CENPF, CENPX, CEP164, CERK, CERS2, CERS6, CHD4, CHI3L1, CHKA, CHST10, CHST2, CHST3, CIAPIN1, CIZ1, CKAP2,
CKAP4, CLCN7, CLDN11, CLIC4, CLMN, CLMP, CLPTM1L, CLSTN1, CLSTN2, CLTA, CLTB, CLTC, CMPK2, CMSS1, CMTM6, CMTR1, CNDP2, CNIH1, CNIH3, CNN3, CNNM2, CNOT1, CNOT11, CNOT12, CNOT3,
CNPY3, COL11A1, COL13A1, COL18A1, COL5A1, COPG2, COPS6, COPZ1, COTL1, CPA4, CPNE1, CPSF2, CREB3L1, CRTAP, CS, CSF1, CSNK1A1, CSNK1G2, CTIF, CTNNAL1, CTNS, CTSA, CTSB, CTSD, CTSH,
CTSZ, CTTN, CXXC5, CYFIP2, CYP4F11, DAZAP1, DBN1, DCAF7, DCBLD2, DCP2, DCTN1, DCTN4, DDI2, DDIT4, DDRGK1, DDX17, DDX24, DDX5, DENND11, DENND2A, DENND2B, DENND5B, DERL3, DGCR6L, DGLUCY,
DHCR24, DHCR7, DICER1, DKK3, DLG5, DNAJB1, DNAJB11, DNAJC5, DNAJC7, DNM1, DNM2, DNMT1, DPEP3, DPH2, DRAP1, DTNB, DXO, DYNC1H1, DYNC1LI2, DYNLT3, DYRK3, DYSF, E2F7, ECE1, EDARADD,
EDF1, EEF1D, EEF1G, EEF2, EEFSEC, EEIG1, EFCAB14, EFEMP2, EFR3A, EGFL7, EHBP1L1, EHD1, EI24, EIF2S3, EIF3B, EIF3C, EIF3L, EIF4A1, EIF4A2, EIF4EBP1, EIF4EBP2, EIF5AL1, ELAC2, ELAPOR1, ELK4,
ENO1, ENOSF1, ENTPD6, EP400, EPB41L1, EPHA2, EPHB2, EPHX2, EPS8L2, ERGIC1, ERO1A, ERP29, ETS1, EVC, EVI5L, EWSR1, EXOC3, EXOC7, EXOG, EXT2, EXTL3, EZH2, FABP5, FADS2, FAM149A,
FAM181B, FBN2, FBXO32, FCHSD2, FDFT1, FGD1, FGFR1, FGFRL1, FHIP2B, FIS1, FKBP4, FKBP8, FLII, FLNA, FLNC, FLOT1, FMNL2, FMNL3, FMR1, FOSL1, FOXK2, FOXN3, FOXO3, FOXP2, FOXP4,
FSTL3, FUCA2, FUNDC2, FURIN, FUS, FXYD5, G3BP1, G3BP2, GAB2, GABARAP, GALE, GALNT10, GALNT18, GALNT2, GANAB, GAPDH, GAS6, GATA2, GBA1, GDF11, GDI2, GDPD5, GFUS, GGA2, GIGYF1,
GIPC1, GIT1, GLB1, GLIS2, GLIS3, GLMN, GLMP, GLYATL1, GLYR1, GMPR, GNB1, GNB4, GNG11, GNPDA1, GNPDA2, GNS, GOT2, GPC3, GPNMB, GPX1, GPX3, GPX4, GPX7, GRK5, GRK6,
GRN, GSPT1, GSTO1, GUCD1, GXYLT1, GYG1, H2AZ2, H3-3B, HADH, HAGH, HARS1, HDAC5, HDGF, HEATR3, HEG1, HEXB, HEY1, HIF1AN, HIKESHI, HINT1, HIPK2, HKDC1, HLA-A, HLA-B, HLA-C,
HMGA1, HMGB1, HMGB3, HMGN1, HMGN2, HMGXB3, HNRNPA0, HNRNPA3, HNRNPAB, HNRNPC, HNRNPL, HOMER2, HRAS, HSD17B12, HSD17B14, HSP90AA1, HSP90B1, HSPA5, HSPA8, HSPG2, HTATSF1, HTRA1, HYAL2, HYI, HYOU1,
IARS1, IDH1, IDH2, IDH3B, IDH3G, IER5, IER5L, IFI16, IGF2BP2, IGF2R, IGSF3, IL1A, IL1R1, IL4R, IL6ST, ILF2, IMMT, IMPA2, IMPDH1, INAFM2, INSIG1, INTS13, INVS, IP6K2, IPO5,
IPO8, IRF1, IRF9, IRS1, IRS2, IST1, ITGA3, ITGA5, ITGB4, ITGB5, ITM2B, ITPR3, IVL, JAG2, JPT2, JTB, JUN, KANK2, KARS1, KCNH8, KCNMA1, KCNS3, KDM5C, KDR, KHK,
KHNYN, KIAA0319L, KIAA1549L, KIF13B, KIF1C, KIF2C, KLF13, KLHDC3, KMT2D, KPNA2, KPNB1, KRT7, KRT80, KTN1, LAMP1, LAMTOR1, LDB2, LDHA, LETM1, LGALS3, LGMN, LHPP, LIF, LIMK1, LINC02762,
LMBR1, LMF2, LMNA, LMNB2, LNPEP, LNX1, LOC102724428, LONP1, LONRF1, LOXL1, LOXL2, LRIG1, LRP10, LRPAP1, LRRC25, LRRC8A, LSM4, LTBP3, M6PR, MACF1, MACROH2A1, MAD1L1, MAGED1, MAN1B1, MAN2A2,
MAP3K3, MAP4K4, MAP7D1, MAPK12, MAPK6, MAPK8, MAPRE3, MARS2, MAZ, MBOAT1, MCL1, MCM3, MCM5, MDC1, MDH1, MDN1, MEA1, MEAK7, MED24, MEST, MFN2, MFSD6, MGAT4B, MIB1, MICAL2,
MICALL1, MICALL2, MID2, MIGA2, MINK1, MKI67, MLEC, MLKL, MLPH, MLXIP, MLXIPL, MMP1, MMP14, MMP2, MOCS2, MOGAT1, MPP2, MPRIP, MRPS16, MRPS27, MRPS7, MSN, MT2A, MTA1, MTA2,
MTLN, MTOR, MTR, MTREX, MTSS2, MUSK, MVD, MVP, MYBL2, MYDGF, MYH10, MYH9, MYO18A, MYO1B, MYO1D, MYO9B, NAA20, NAGA, NAPSA, NCBP1, NCEH1, NCOA5, NCR3LG1, NDC80, NDUFS3,
NECTIN2, NEDD4, NES, NETO2, NFE2L1, NHERF1, NHP2, NHSL3, NIBAN2, NID1, NIN, NIPAL3, NME1-NME2, NME2, NMT1, NOC2L, NOL12, NOL4L, NOL6, NOMO1, NOP56, NOTCH2, NOXO1, NPC2, NPDC1,
NPTXR, NR1D2, NR1H2, NRBP1, NRDC, NRIP3, NRP2, NSD2, NSF, NSFL1C, NT5C3B, NT5DC2, NT5E, NUCB1, NUCB2, NUDT14, NUDT4B, NUMA1, NUP210, NUP214, NUP58, NUTM2G, NXN, NXPE3, OAF,
OBSCN, OS9, OSBP2, OSBPL5, OSTM1, OTUD4, P3H3, P4HB, PAF1, PAFAH1B3, PAG1, PARD3, PBRM1, PBX3, PCBP2, PCDHGA12, PCIF1, PCM1, PCNA, PDAP1, PDCD2, PDE12, PDGFRB, PDHB, PDIA3,
PDIA4, PDIA6, PDLIM7, PDPN, PDS5A, PDXK, PEBP1, PEF1, PEPD, PERP, PFDN2, PFKL, PFKP, PGAM4, PGAP6, PGRMC1, PHACTR2, PHC2, PHGDH, PHKA1, PHLDA3, PI4K2A, PIDD1, PIEZO1, PIGT,
PIK3R2, PINK1, PITPNM3, PLAAT3, PLAU, PLCD3, PLCG1, PLEC, PLEK2, PLEKHA6, PLEKHB2, PLEKHD1, PLEKHG3, PLEKHM1, PLEKHM2, PLIN2, PLPP4, PLXNA1, PLXNA2, PLXNB1, PLXNB2, PMEPA1, PNRC2, PODXL, POLD1,
POLD2, POLDIP3, POLE4, POLGARF, POLK, POMGNT2, POMT2, POP7, POTEF, PPA2, PPARG, PPIA, PPIB, PPIF, PPIP5K1, PPM1F, PPM1G, PPP1CA, PPP1CC, PPP1R18, PPP1R9B, PPP2R2A, PPP5C, PPRC1, PPT1,
PRC1, PRCC, PRDM11, PRG2, PRKAG2, PRKAR2B, PRKDC, PRMT1, PRPF19, PRPF6, PRPF8, PRRC2A, PRRC2B, PRSS23, PRXL2A, PRXL2B, PSG4, PSMA4, PSMB5, PSMC3, PSMC5, PSMD11, PSMD2, PSMD3, PSME2,
PSMG1, PSPC1, PTAR1, PTBP1, PTBP3, PTDSS1, PTGFRN, PTK7, PTP4A2, PTPRF, PTPRJ, PTTG1IP, PURB, PXDN, PYGB, PYGO2, QDPR, QSOX1, RAB11FIP2, RAB15, RAB1B, RAB34, RAB35, RAB3B, RAB5C,
RACK1, RAI1, RAN, RANBP1, RANGAP1, RAPGEF1, RARRES2, RASL11B, RB1, RBM15, RBM3, RBPMS2, RC3H2, RCC1L, RCE1, RCOR1, RDX, REC8, REPIN1, RFLNB, RFX5, RHOBTB3, RMDN3, RNASEH1, RNASEL,
RNF122, RNF40, RPL10A, RPL3, RPN1, RPN2, RPS2, RPS4Y1, RPS6KB2, RPS6KC1, RRAGD, RRP1B, RRS1, RTL6, RUVBL1, S100A9, SAE1, SANBR, SBF1, SCAP, SCARA3, SCARB1, SCARB2, SCD, SCLY,
SCN1B, SCN5A, SCRIB, SDC3, SDCBP, SDF4, SDHA, SEC11A, SEC11C, SEC14L1, SEC14L3, SEC61A1, SELENOH, SELENOI, SEMA3C, SENP3, SEPTIN11, SEPTIN7, SEPTIN9, SERINC2, SERINC4, SERPINA1, SERPINB6, SERPINH1, SESN2,
SETD1A, SF1, SF3A1, SF3B3, SFPQ, SFTPA2, SFXN3, SH3BGRL3, SH3BP5, SH3BP5L, SH3GL1, SH3GL2, SH3PXD2A, SH3PXD2B, SHC1, SHC3, SHLD2, SIGLEC15, SIGMAR1, SIPA1L3, SKI, SLC11A2, SLC16A2, SLC16A3, SLC20A1,
SLC22A5, SLC22A9, SLC25A3, SLC25A5, SLC25A6, SLC41A1, SLC46A3, SLC4A10, SLC4A2, SLC4A8, SLC6A17, SLC6A2, SLC6A4, SLC6A6, SLC7A6, SLC9A7, SLCO4A1, SLCO4C1, SMAD2, SMAD3, SMAP1, SMARCA4, SMARCB1, SMARCC2, SMARCD1,
SMC1A, SMCR8, SMDT1, SMG1, SMPD1, SMU1, SNF8, SNRNP200, SNRNP40, SNRNP70, SNX12, SNX17, SNX30, SNX6, SNX7, SOCS3, SOD1, SOD2, SORBS3, SORL1, SOS1, SPARC, SPC24, SPCS3, SPHK1,
SPNS1, SPNS2, SPOCK1, SPTLC1, SRCAP, SREBF2, SRFBP1, SRMS, SRPRB, SRPX, SRRM2, SRRT, SRSF9, SSR3, SSRP1, SSU72, STAM2, STEAP3, STIMATE, STIP1, STK10, STK11, STK40, STOX1, STT3A,
STT3B, SUMF2, SUPT16H, SUPT5H, SURF6, SVIP, SYNC, SYNJ2BP, SYNPO, SYS1, SZRD1, TAC4, TAF12, TAGLN2, TAOK1, TAS2R30, TAX1BP3, TBC1D2, TBCD, TCF7, TCOF1, TCP1, TENM4, TENT5B, TFE3,
TFPI, TFPI2, TG, TGFB1, TGFBI, TGM2, TIMELESS, TIMM10B, TIMM17B, TK1, TKT, TLN1, TMED10, TMEM106C, TMEM123, TMEM132A, TMEM170B, TMEM18, TMEM183A, TMEM230, TMEM35A, TMEM9, TMEM94, TMEM97, TMEM98,
TMX4, TNFRSF12A, TNIP1, TNK2, TNPO1, TNRC18, TNS3, TOM1, TOMM34, TOMM5, TOP2A, TOP2B, TP53INP1, TPI1, TPM3, TPT1, TRAP1, TRAPPC2L, TRIM2, TRIM26, TRIM27, TRIM28, TRIM44, TRIM5, TRIP10,
TRPC1, TRPM7, TSC22D1, TSPAN3, TSPAN9, TTC31, TTC39C, TTC7A, TTLL12, TTYH3, TUBA1B, TUBB, TUBB4B, TWF1, TXNDC5, TYMS, UBAP2L, UBB, UBE2I, UBE2J2, UBE2L6, UBL4A, UBL7, UBR7, UBTD1,
UBTF, UCP2, UFSP2, UGCG, UHMK1, ULK1, UQCRC1, UROS, USF2, USP22, USP33, UXS1, VAC14, VAT1, VAV2, VEGFB, VHL, VKORC1, VPS13A, VPS13C, VPS25, VPS26B, VPS41, VPS72, VTI1B,
WASF2, WASHC2A, WASHC2C, WBP2, WDFY1, WDR13, WDR82, WDTC1, WEE1, WFS1, WSB2, WTAP, XRCC5, XRCC6, XXYLT1, YBX1, YES1, YOD1, YTHDF3, YWHAE, ZBTB4, ZBTB47, ZCCHC24, ZFAND6, ZG16B,
ZMAT3, ZNF142, ZNF185, ZNF221, ZNF253, ZNF385A, ZNF496, ZNF512B, ZNF525, ZYX
